Amantadine-1500 uM in DMSO-Rat-Primary rat hepatocytes-1d
Rattus norvegicus, Enrichr library DrugMatrix

Set type: genes differentially expressed in rat or human cells and tissues after a compound
Resource: https://ntp.niehs.nih.gov/drugmatrix/

Up-regulated or higher (260):
Cisd1 Pole4 Npc2 Slc38a2 Nsun2 Atf3 Clta Mthfd2 Kdelr2 Commd6 Nop58 Sec11a Dennd5a Sephs2 Prps1 Tatdn2 LOC103690178 Tecpr1 Txndc12 Mapk6 Lamtor1 Trnt1 Gdi2 Ssr2 Rps10
Tmed10 Pitpnb Alkbh3 Cope Fam98a Ifrd1 Chac1 Tgoln2 Lamp1 Nme2 Oser1 Hspa8 Cops4 Eif2s2 Ndel1 Smim7 Pmm2 Ctsd Tmed9 Sgta Cad Hspa5 Cks2 Arfgap3 Rnh1
Eef1b2 Dohh Rack1 Dgat2 Secisbp2l Plekhb2 Atp6v0b Pfdn2 Copg1 Lsm14a Dnajc3 Mrto4 Ccdc47 Eif2s1 Atp6ap2 Prelid1 Lgals3 Psat1 Arl8b Zfp598 Armcx3 Casp4 Rps3a Skap2 Bri3
Rwdd4 Pdrg1 Cd63 Plin3 Lars1 Ccng1 Nudc Tmbim6 Rnasek Rassf1 Uap1l1 Rpl23 Tmem222 Arf4 Cstb Klf4 Ldha Smad5 Jtb Rnf10 Iars1 Timm23 Rab6a Sars1 Phlda3
Eif3a Copb1 Pum3 Tfrc Cnn3 Slc3a2 Slc39a10 Trir Ndrg1 Rraga Etf1 Txnl4b Hspb8 Herpud1 Vdac3 Aatf Ybx1 Stmn1 Rps20 Anapc11 Coa5 Ube2g2 Vps29 Rbis Ube2b
Spns1 Casp7 Trim27 Glmp Eif5 Pacc1 Osgin1 Arl2bp Plk2 Ddx1 Serp1 Lcn2 Nifk Yae1 Dnase2b Phb2 Atp6v1c1 Hspe1 Cltc Hypk Cox5a Ccdc86 Tmed7 Yipf5 Hadhb
Popdc2 Adh1c Smad4 Tmem38b Tceal9 Zc3h15-ps3 Utp3 Rnf185 Rpl29 Azi2 Rps5 Ntmt1 Osbp Pdcd2 Gtpbp2 Hbp1 Sypl1 Fkbp1a Washc5 Gar1 Cnppd1 Dnajb9 Eif4ebp1 C1qbp Pttg1ip
Akap1 Anxa5 Gstp1 Canx Hmga2 Maml3 Blzf1 Dpp7 Atp6v1a Tars1 Tceal8 Rad23b Zwint Ttc1 Rps8 Tollip Ptpn11 Sec22b Acy1 Cdkn1a Dnajb6 Ybx3 Commd8 Ifrd2 Atg101
Rnps1 Ap1ar Mat2b Grn Lmbrd1 Zfp330 Yars1 Dpm2 Pdcd6 Slc35f5 Hnrnpf Rpp14 Gpnmb Ran Golga4 Copa Tmed2 Isg20l1 Bzw1 Rragd Chchd4 Bet1l Gars1 Timm10 Psma6
Copb2 Rps11 Gspt1 Glod5 Stk10 Lamtor3 Pelo Sptlc1 Tmem147 Atp6v1f Tcp1 Ppp1r15a Manf Llph-ps1 Adprs Rab21 Nop53 Dnttip2 Hbs1l Map2k1 Vdac2 Npm1 Ddx27 Sf3b2 Dynll2
Anpep Gadd45a Ciao2b Rsad2 Dot1l Rab5if Tmem248 Mrps18b Get4 Abcf1

Down-regulated or lower (340):
Hsbp1 Tm4sf4 Acta2 Mtmr11 Slc22a18 Mgst1 Ndufb11 Ebpl Dnpep Msrb1 Nedd8 Id3 Gclc Apcs Rras Churc1 Sox4 C13h1orf115 Fhl2 Tubb4b Kcna2 LOC685548 LOC100125365 Sod2 Pgk1
Tagln2 Ethe1 Rps19 Asgr1 Selenof Creld2 Mpc1 LOC120102456 Alad Tyrobp S100a16 Bcap31 HSD3B Cr1l Fabp1 Cdc50a Plat Sptbn1 Slc40a1 Jup Acadl Maob Irf7 Sumo3 Nme3
Plbd2 Adi1 Dhrs1 Aldh3a2 Slc22a1 Ube2l6 Mal2 Cxcl16 Ppfibp1 Taldo1 Palm2akap2 Akr7a3 Dstn Pdk1 Ninj1 Nlgn2 Pdlim5 Mpnd Sult1a1 Btbd2 Itih4 Cxxc5 Tsen34 Pmpca Lurap1l
Tmem256 Prph Cavin3 Tubb5 Cryab Wsb2 Pdia3 Hadh Arl6ip5 Hnrnpm Eif4e2 Cnp Serpina3c Vps9d1 Sorbs1 Slc12a7 Slc16a3 Abcb11 Tmem205 Pgrmc1 RGD1561181 Spp2 Tmem14c Ube2r2 Pah
Auh Cdh17 Nsdhl Apoa1 Comt Stmp1 Selenop Usp5 RT1-Da Mxd4 Ak3 Serping1 Pnp Anp32a Adtrp Dpp4 Babam2 Net1 Hnrnpk Ostf1 Ugdh Plaat3 Dcakd Apoc1 Pkdcc
Psmd11 C9 Ndufa3 Higd2a Rbp1 C4bpa Agrn Mrpl16 Baat Hrg Egln3 Hprt1 Rnf128 Psma4 Pkp2 Selenow Ephx1 Cyp2e1 Akt1 Adm Dus1l Rbbp7 Enpep UGT1A6 Bmp1
Tspan3 Ndufa5 Cdh1 Furin Eci3 Tmem176a Psmb10 Vmp1 Trak2 Ccl6 Ang Pts Urah Calm2 Clu Stap2 Hmox1 Sdhb Wdr83os G0s2 Cyp3a18 Mfge8 Vegfa Ugt2b15 Ube2z
Tgm2 Park7 Psme2 Rnase4 Pfdn1 Decr1 Gclm Gldc Sub1 Swi5 Tagln Rpl10 Ccl2 Rarres2 Lsr Ptgr1 Psmc2 Naxe Khk Acadvl Cyp2c6 Slc25a3 Cd74 Sod1 Txn1
LOC120101643 Hp Depp1 Plcg1 Gamt Psme1 Psma2 Zfp36l1 Pigr Psmb9 Pecr Col18a1 Ubl3 Azgp1 Serpinb9 Fads1 Lrpap1 Vtn Rpl39 Agt Txndc15 Cyp2c22 Psmb3 Ugp2 Tmem223
Serpina3n Cyp1a2 Cyp3a23-3a1 Nfe2l2 Pgam1 Cxcl9 Cidea Nipsnap1 Egln1 Arhgap8 Rpl32 Cxcl11 Sh3bgr Psme4 Nipsnap3a Ldhal1 Mif Tram1 Ca3 Itih3 Hcfc1r1 Nedd4 Rhoc Myh9 Slc39a4
Emc3 Gbe1 Cpb2 Mtarc2 Srd5a1 Cp Hmgn3 Itm2c Stat3 Gsta2 Mgat1 Atp5f1a Acaa2 Cldn3 Serpina10 Pon1 Fabp7 Cideb Lcat Flna Akr1a1 F5 Tmem183a RGD1564906 Slc4a4
Rnls Mrpl17 Cxcl1 Proc Bnip3l Hmg20b Psmb7 Wdr1 Gc Tes Ndufb8 Tpt1 Acta1 Pyroxd2 Abhd2 Alcam Sqor Pnrc1 Fam162a Calm3 Btf3 Havcr1 Ptpn21 Csrp1 F10
Trap1 Dram2 Sparc Isyna1 Pdlim1 Apoa2 Apoe Rida Ccn2 LOC100910973 Prdx1 Cav1 Snx3 Avpr1a Esd Ctnnal1 Tsc22d1 Dynll1 Glul Hsd17b6 C2 Tst Orm1 Smpd1 Gda
Tbca Gstt3 Atp5f1c Cox7b Sorbs2 Cyb5a Ilk Enpp3 Gstm1 Gsta3 Serpina3m Psma5 Wfdc2 Selenbp1 Snw1
